influenza A_mouse_lymph node, 8 days post-infection_GSE57453_microbe:336
Mus musculus, Enrichr library Microbe Perturbations from GEO

Study: GSE57453
Set type: genes differentially expressed after infection
Resource: http://www.ncbi.nlm.nih.gov/geo/

Up-regulated or higher (383):
Arln, Atp5mj, Hpf1, Pclaf, Speer1m, Sp140l1, A530040E14Rik, A630001G21Rik, Akr1a1, Aldoa, Anapc13, Anp32e, Anxa2, Arpc3, Arpc5l, Atf6, Atp5f1e, Atp5if1, Atp5mc2, Atp5me, Atp5mf, Atp6v1f, Bank1, Baz1a, BC031181,
Bcl11a, Bcl2a1a, Bhlhe41, Birc5, Blnk, Bmp2k, Sp140l2, Calm3, Canx, Capg, Casp1, Ccdc50, Ccna2, Ccnb2, Cd180, Cd19, Cd22, Cd24a, Cd37, Cd38, Cd53, Cd72, Cd74, Cd79a, Cd79b,
Cd81, Cenpe, Cenpk, Cfdp1, Ckap4, Cks1b, Cks2, Cltc, Cox17, Cox4i1, Cox6b1, Cox7b, Coxfa4, Cr2, Creld2, Crip1, Csnk2b, Ctsh, Ctss, Cxcr4, Cybb, D17H6S56E-5, Dad1, Dap, Dazap2,
Dbi, Ddx1, Dnajb11, Dynlt1a, Eaf2, Ebf1, Edem1, Eif2s3x, Eif3k, Eif3m, Ell2, Emg1, Enpp1, Ergic1, Ero1b, Ezh2, Fam111a, Fau, Fcf1, Fcmr, Fcrl1, Fcrla, Fkbp2, Gapdh, Gatad2b,
Gdi2, Gm10069, Gm10481, Gm12070, Ighv3-6, Supt4b, Gvin2, Gm5177, Gm5523, Gm6682, Gm6981, Gpr171, Gpx1, Grn, Gzma, Gzmb, H1f2, H1f5, H2-Aa, H2-Ab1, H2-DMa, H2-DMb2, H2-Eb1, H2-Oa, H2-Ob,
H2ac15, H2ac21, H2ac25, H2ac7, H2az1, H2bc13, H2bc14, H2bc7, H2bc9, H3c10, H3c11, H3c2, H3c3, H3c6, H3c8, H4c1, H4c2, H4c3, H4c4, H4c9, Hat1, Hdlbp, Herpud1, H2ac22, H2ac23,
HIST1H2AP, H2bc23, H2ac18, H2ac19, Hmgb2, Hmgn2, Hmgn5, Hnrnpc, Hsbp1, Hsp90b1, Hspa5, Ifi27l2a, Ifi30, Ifit3, Ifitm1, Ifitm3, Igh-VX24, Igha, Ighm, Ighv1-26, Ighv1-72, Ighv14-2, Igk-V1, Igk-V28, Igkc,
Igkj1, Igkv1-117, Igkv1-135, Igkv10-96, Igkv4-59, Igkv4-68, Igkv4-80, Igkv5-43, Igkv6-15, Igkv6-20, Igkv6-23, Igkv9-120, Ikzf3, Itga4, Itgb1, Jchain, Klhl24, Kmo, Kpna2, Krtcap2, Laptm4a, Lgals1, Lman1, Lmnb1, Lmo2,
LOC433053, LOC637260, Ly6c1, Ly6e, Ly6a, Ly86, Lyn, Magt1, Manf, Mdh1, Mef2c, Micos10, Mif, Mir682, Mix23, Mki67, Mns1, Morf4l2, Mrps18c, Mrps21, Mrps33, Ms4a1, Mtdh, Mybl1, Myl4,
Myo1e, Mzb1, Ncapg, Ndufa1, Ndufb6, Ndufb7, Ndufb9, Ndufc2, Nedd8, Nme1, Nme2, Oosp1, Ost4, Ostc, Pax5, Pdia4, Pdia6, Pfdn5, Pgk1, Phf5a, Pik3ap1, Pkig, Plac8, Pld4, Plek,
Plekho1, Plk1, Pnp2, Pomp, Pou2af1, Ppa1, Prdx1, Prr11, Prr13, Psma1, Psma2, Psma3, Psma5, Psma6, Psma7, Psmb4, Psmb5, Psmb6, Psmb7, Psmb9, Psmc1, Psmc3, Psmc5, Psmd1, Psmd6,
RAB1, Rab30, Rab7, Rack1, Ralgps2, Ranbp1, Rasgrp3, Rexo2, Rfwd3, Rn28s1, Rnase6, Rnf7, Rpa3, Rpl10, Rpl11, Rpl13, Rpl14, Rpl28, Rpl41, Rpn1, Rps10, Rps26, Rps5, Rrbp1, Rrm2,
Rtcb, S100a11, S100a4, S100a6, Samhd1, Sar1a, Sars1, Scd1, Sdf2l1, Sec11c, Sec61b, Sec61g, Sem1, Septin11, Serinc3, Serp1, Serpinb1a, Sh3bgrl3, Slamf7, Slc25a5, Slc43a3, Slc9a7, Slpi, Smc2, Smdt1,
Smim7, Snord49b, Snrpa1, Snrpd1, Snrpd2, Snu13, Snx2, Snx5, Sod1, Sp140, Spcs1, Spcs2, Spcs3, Speer3, Srgn, Ssr1, Ssr2, Ssr3, Ssr4, Ssrp1, St6gal1, Stmn1, Strbp, Stt3a, Sumo3,
Swap70, Sypl1, Syvn1, Tacc3, Taf10, Tcf4, Tcp1, Tec, Tlr1, Tmed10, Tmem50a, Tnfrsf13c, Top1, Top2a, Tram2, Trim56, Trmt112, Trp53inp1, Zbtb8os, Tuba1b, Tuba1c, Tubb4b, Txn1, Tyrobp, Ube2j1,
Ufsp2, Uvrag, V165-D-J-C mu, Xbp1, Ybx3, Ywhae, Zcchc9, Zfp318

Down-regulated or lower (217):
Hapstr1, 5730408K05Rik, AB124611, Acadm, Acbd3, AI503316, Akap8, Alas2, Anp32a, Arf3, Arhgap4, Arhgap9, Arhgdib, Arhgef1, Arl1, Arl4c, Arrb2, Art2b, Atf7ip, Atp1b1, Atp1b3, AY036118, Bcl11b, Bcl2, Bclaf1,
Bnip3l, Bpgm, Ccdc25, Ccnd2, Ccndbp1, Ccr7, Ccr9, Cd2, Cd27, Cd3d, Cd3e, Cd3g, Cd5, Cd8a, Cd8b1, Cd96, Cdkn1b, Chd2, Chd3, Chd4, Clk1, Cotl1, Creb1, Ctsw, Dapl1,
Dgka, Dnajc8, Eeig1, Eif4a2, Epsti1, Erdr1x, Ets1, Evl, Fndc9, Frat2, Fxyd5, Fyb1, Fyn, G530012D18Rik, Gas5, Gimap3, Gimap4, Gm10548, Atp6-ps, Gm15455, Gm15466, Gnai3, Golt1b, Grap2, H2-K1,
Hba-a1, Hbb-b1, Hbb-bt, Hmgn1, Hnrnpf, HPVC-PS, Hspa8, Igfbp4, Il4ra, Il6st, Itk, Jak1, Jund, Kbtbd11, Klf2, Klf7, Lasp1, Lat, Lbh, Lck, Lcp2, Ldb1, Lef1, Leprotl1, Lsp1,
Malat1, Max, Med11, Mir423, Mir703, Ms4a6b, Msn, mt-Co2, Nabp1, Npm1, Nsa2, Nsmce2, Nxf1, Pak2, Pdcd4, Pfdn2, Pfn1, Ppic, Ppp1r12a, Ppp1r15a, Prkacb, Prkch, Prkcq, Prrc2c, Psg23,
Ptp4a1, Ptprc, Rab8b, Ramac, Rap1a, Rap1b, Rapgef6, Rasgrp1, Rbm38, Rbm39, Rela, Rgs10, Rgs2, Rn18s, Rn4.5s, Rnf114, Rnf169, Snord3b4, Rpl26, Rpl30, Rpl34, Rps15, Rps28, Rps3a1, Rps6,
Rps7, Rs5-8s1, Rsrc2, Rsu1, S1pr1, Satb1, Scarna17, Scnm1, Sdhaf1, Sell, Septin1, Serbp1, Serinc4, Sfpq, Shisa5, Slfn1, Smurf2, Snapc5, Snca, Snora24, Snord104, Snrnp70, Snrpd3, Snx14, Spred2,
Sptbn1, Srpk1, Srrm2, Srsf2, Srsf5, Ss18, Stk38, Sumo1, Syf2, Tcf7, Trgv6, Tent4b, Tesk1, Tgtp1, Themis, Thy1, Tlk2, Tmem11, Tmem223, Tmem230, Tnfaip3, Tnik, Tox, Trp53, Tpt1,
Trav12-2, Trav14d-3-dv8, Trav4d-4, Trav9d-3, Trdv2-2, Tuba1a, Ube2d3, Ugcg, Usp25, Vasp, Vpreb1a, Vps26b, Wbp2nl, Wtap, Xcl1, Ywhaz, Zfp36
